Organism: Homo sapiens
Source: Enrichr library Sciplex Drug Perturbation Signatures 2025
Set type: genes differentially expressed after treatment with a drug or compound
Resource: https://jaspar.elixir.no/

Up-regulated or higher (499):
ABCC2, ABHD18, ABTB2, ABTB3, ACSL3, ACTG1, ACTN4, ADCY9, AFF4, AFG2A, AFTPH, AGR2, AIFM1, AKR1B10, AKR1C1, AKR1C2, AKR1C3, ALDH3A1, ALG13, ANKLE2, ANKRD11, ANKRD33B, ANO10, ANXA1, ANXA2,
ANXA8L1, AP2A2, AQR, AREG, ARHGAP10, ARPC2, ARPC3, ASCC1, ASCC3, ASXL2, ATOSA, ATRAID, ATRX, ATXN1, ATXN2, B4GALT5, BCL2L1, BCL2L13, BMAL1, BRAF, BRCA2, BRI3BP, BTN3A3, BUB1, C1GALT1,
C1QBP, CACUL1, CALM2, CALR, CAND1, CAPN2, CAPNS1, CAVIN1, CCDC88A, CCND1, CCNY, CCT3, CCT7, CD151, CD320, CDC123, CDC37, CDIN1, CDK6, CDPF1, CEMIP2, CENPF, CHD6, CHML, CHMP2A,
CHN1, CLIP1, CLMN, CLNS1A, CLPTM1, CLTC, CLU, CMIP, CNIH1, CNOT10, CNTLN, COL5A2, COL7A1, COX6B1, COX7C, COX8A, CPNE4, CSNK1A1, CST3, CTDSPL2, CTR9, CTSB, CTSD, CUEDC1, CUL4B,
DCAF7, DDB2, DDX1, DDX18, DDX24, DDX3X, DENND1A, DENND4C, DGKG, DHDDS, DHX33, DHX9, DIDO1, DLG5, DNAJC1, DNAJC13, DNM1L, DNM2, DOCK5, DPP8, DUSP16, ECE1, EEF2, EIF3B, EIF4B,
EIF5B, ELMO1, ELOVL5, ELOVL6, EPB41L1, EPB41L5, EPHX1, EPN1, EREG, ERGIC2, ERP29, EWSR1, EXOC4, EXOSC1, EZR, FADS2, FAM168A, FAT1, FBXO22, FBXO34, FDPS, FLNA, FLNB, FLOT2, FOXRED2,
FRS2, FSTL3, FTL, G6PC3, GALNT2, GAPDH, GDI2, GIT2, GNAS, GNPDA1, GOLPH3L, GPX2, GRAMD1B, GSTP1, GTF2H3, GTF3C5, GYS1, HADHA, HAUS8, HAVCR1, HDLBP, HECTD1, HECW1, HGD, HIBCH,
HJURP, HMGA1, HMGCS1, HMOX2, HNF1A, HNRNPDL, HNRNPLL, HOMER1, HSP90AA1, HSP90AB1, HSPA4, HSPD1, IGF1R, IGF2R, IGFBP3, IGFBP4, IKBKB, IMMP2L, INTS6, IP6K1, IQCB1, IRF2BP2, ISG20L2, ITCH, ITFG2,
ITGB5, JAK1, KAT6A, KCMF1, KIAA0319L, KIF13B, KIF16B, KIF18B, KIFC3, KIRREL3, KPNB1, KRT18, KRT7, KRT8, KRT81, LASP1, LDHA, LDHB, LGALS3, LGR4, LIMCH1, LIPH, LITAF, LMAN2, LMNA,
LOXL2, LPCAT3, LRP12, LRPPRC, LSM4, LY6E, MAP4K4, MAST2, MBNL1, MBTPS2, MCM10, MCM4, MDM2, MECP2, MED27, MEF2A, MGST1, MICU1, MINDY2, MIURF, MLEC, MLXIPL, MPG, MRPL41, MRTFA,
MSI2, MTCL2, MTMR10, MTMR3, MUSK, MYH9, MYO1E, MYO5C, MYOF, NAA20, NAP1L1, NAP1L4, NARS2, NAT8, NCOA7, NDUFS8, NEDD4, NEDD9, NFYC, NME1, NOP58, NPAS2, NPEPPS, NPLOC4, NPM1,
NR6A1, NRCAM, NRF1, NRIP1, NRP2, NT5C2, NUAK2, NUP54, NUP58, OAZ1, OGDH, OPA3, ORC5, OSBPL3, OTUD7B, PACS1, PAPOLA, PCBD1, PCGF5, PCNA, PCYT2, PDIA6, PDPR, PELP1, PHACTR2,
PHACTR4, PIGL, PIN4, PIP5K1A, PKM, PLCD3, PLOD1, PLP2, PLS3, PLSCR1, PNISR, POLE, POLR1A, POLR2E, POLR2L, POTEF, PPM1G, PPP2R5E, PPP4R3B, PRAG1, PRKCE, PRKCI, PRKRA, PRKX, PRMT3,
PROC, PRPF40A, PRRC2A, PRRC2C, PSMA1, PSMA7, PTBP1, PTDSS2, PTMA, PTMS, PTRH2, PUDP, RAB10, RAB27A, RABEP1, RAD51D, RAD9A, RAI1, RASSF3, RBFOX2, RBL1, RDX, REV3L, RFC3, RNF111,
RNGTT, RPL35, RPLP2, RPS16, RPS20, RPS24, RPS27L, RPS7, RRM1, RRP7A, RSBN1L, RSU1, RTCA, RTN3, RTN4, RUSC2, S100A4, S100A6, SBNO1, SCAMP1, SCARA3, SCFD2, SCRN1, SDCCAG8, SEC62,
SECISBP2L, SEL1L, SEMA3A, SEMA4G, SESN3, SF3B1, SFXN1, SIPA1L3, SKP1, SLC12A2, SLC16A1, SLC25A45, SLC2A6, SLC35D2, SLC38A12, SLC41A2, SLC52A2, SLC7A11, SLC7A5, SLTM, SMAD3, SMARCA4, SMIM44, SMYD3, SNRPB,
SNX13, SNX5, SNX6, SOS1, SOX13, SPINT2, SPTAN1, SPTBN1, SS18, SSRP1, ST3GAL2, ST6GAL2, STARD3, STAT1, SUGP2, SUMF1, SUPT16H, SUPT5H, SYT1, TAF7, TAGLN2, TANGO6, TAOK1, TARBP1, TBC1D14,
TBC1D5, TBXAS1, TCF7L2, TEAD1, TEAD4, TEX264, THADA, TIA1, TKT, TLE1, TM4SF20, TMEM168, TMEM97, TNFRSF1A, TNS3, TOB1, TP53I3, TPI1, TPM4, TPR, TPT1, TRAPPC12, TRIP12, TSC1, TSPAN4,
TTC17, TTC3, TUBA1B, TUBB4B, TWIST2, TXN2, TXNRD1, UBA2, UBAC2, UBB, UBC, UBE2D3, UBE2H, UBE2K, UBE2M, UBR3, UBTD1, UGDH, UGGT2, UIMC1, UQCRC2, UQCRQ, USF3, USP1, USP9X,
VAV2, VCL, VDAC2, VPS29, VPS72, VTI1A, WDR37, WDR62, WDSUB1, WWC1, XPO6, YARS1, YBX3, YWHAB, YWHAE, ZBTB4, ZC3H15, ZC3H7A, ZFAND5, ZFHX3, ZNF337, ZNF43, ZNF592, ZNHIT1

Down-regulated or lower (500):
ABCC1, ABCC3, ABHD2, ABHD3, ABI2, ACBD3, ACBD6, ACER3, ADAM17, ADAM9, ADD3, AGAP1, AGFG1, AGTPBP1, AHNAK2, AKAP12, AKAP9, AKT3, ALDH2, ANKRD17, ANLN, ANXA4, AP1S3, AP3B1, ARFGEF1,
ARHGAP26, ARHGAP5, ARHGEF28, ARL15, ASAH1, ASH1L, ATG7, ATG9A, ATL3, ATP2B1, ATP6V0A1, ATRN, AUTS2, AXL, BABAM2, BAZ2B, BCAR3, BCAS3, BICC1, BICDL1, BIRC6, BMPR1B, BRD10, BRD4, BRD7,
BRIP1, BTBD9, CA12, CACNA1D, CADM1, CALD1, CALU, CAMK1D, CAMK2N1, CAPRIN1, CAPZA2, CASK, CCDC138, CCNYL1, CD2AP, CD44, CD63, CDCA5, CDK19, CEP290, CEP350, CHD9, CHLSN, CKAP4, CLASP2,
CLASRP, CLDN2, CLIP4, CNKSR2, CNTNAP3B, COG5, COG7, COL4A3, COMT, CORO2A, CP, CREBBP, CSGALNACT1, CTBP2, CUX1, CYP20A1, CYP24A1, CYTH3, DCBLD2, DENND5B, DIAPH1, DIP2B, DIS3L2, DLGAP4, DNA2,
DNAAF9, DNAJB6, DNAJC22, DNAJC3, DSCAM, DSPP, DYNC1H1, EFL1, EFNA5, EFTUD2, EHBP1, EIF2AK2, EIF4G2, EIF4G3, EML4, EPG5, EPS8, ERBB3, ERC1, ERCC1, ERMP1, ESYT2, EVA1C, EVI5, FAF2,
FAM120A, FAM13A, FAM161A, FAM193A, FAM222B, FAM234A, FANCA, FBXW8, FCGBP, FGB, FGD6, FGG, FILIP1, FN1, FNBP4, FOXK1, FOXP1, FPGS, FTH1, FTO, GAB2, GABRB3, GALNT15, GBE1, GEN1,
GNB1, GOLGA4, GOLGB1, GOLM2, GPATCH8, GPC6, GPCPD1, GPRIN3, GRAMD1A, GRB2, GRIN2D, GSR, GTF2F2, GTF2IRD1, HADHB, HBP1, HDGF, HERC2, HGSNAT, HIP1, HIPK2, HLCS, HNF4G, HNRNPC, HOMER2,
HP1BP3, HSPA9, ICE2, ICMT, IFT88, IGF2BP1, IGSF1, ILF2, ILKAP, INO80, IQGAP2, ITFG1, ITGAV, ITSN2, JMJD1C, KANSL1, KCNT2, KDM2A, KDM3B, KIAA0319, KIAA1958, KIF13A, KLF12, KMT2C, KMT5B,
KNTC1, KRT19, KYNU, L2HGDH, LARP1, LARP4B, LCORL, LIN52, LOC112694756, LPP, LRP10, LRP1B, LRP5, LRP6, LRRFIP1, LRRFIP2, LSM14A, MACROH2A1, MAML3, MAN2A1, MAP1B, MAP2K4, MAP3K2, MAP4K3, MAPK1,
MATN2, MBTD1, MCU, MDFIC, MEGF9, MFHAS1, MICAL3, MIDN, MKI67, MLLT10, MPRIP, MRPL13, MSH3, MTHFD1L, MTIF2, MTUS1, MUC5AC, MUC5B, MYO9B, NANS, NBEA, NCOA5, NCOR1, NCOR2, NEK7,
NENF, NF1, NFX1, NHP2, NINL, NKAIN3, NMT1, NQO1, NR3C1, NRG1, NSD2, NSMCE2, NTN4, NTRK3, OFD1, OLA1, OSBPL10, P3H2, P3H4, P4HB, PAFAH1B1, PALLD, PAN3, PAPPA, PARD3,
PARN, PARP4, PATJ, PBRM1, PBX1, PCDH9, PCED1B, PCMTD1, PCNX1, PCNX2, PCSK5, PDE10A, PDE3A, PDE4D, PDE7A, PDE8A, PDE8B, PDZD8, PGRMC1, PHF20, PHGDH, PHIP, PHKB, PHLPP1, PIBF1,
PIKFYVE, PIR, PKN2, PLA2G4A, PLCB1, PLCB4, PLCXD3, PLD5, PLEKHA7, PLEKHH2, PLOD2, PM20D1, PMEPA1, POF1B, POGZ, POLR2A, PPFIBP1, PPHLN1, PPM1H, PPP1R13B, PRIM2, PRKCA, PRKCSH, PRKDC, PRR11,
PRRC2B, PSEN1, PSME3IP1, PTGES2, PTK2, PTPRF, QRICH1, R3HDM2, RAB35, RABAC1, RANBP17, RAP1B, RBM28, RBM39, RBM47, RBM6, RBMX, RC3H1, RDH11, REEP5, RHEB, RHPN2, RICTOR, RNF115, RNF19A,
RNF213, RNF34, RNF38, RNF43, RORA, RPL13A, RPL19, RPL3, RPL37A, RPN2, RPS11, RPS2, RPS6KB1, RPS9, RPSA, RPTOR, RXYLT1, SCAI, SCARB1, SEC11A, SEC14L1, SEC23A, SENP6, SEPTIN6, SERINC5,
SESTD1, SETD2, SETD5, SEZ6L2, SGO2, SH2D4A, SH3PXD2A, SH3RF1, SHANK2, SHTN1, SKIL, SLC20A2, SLC22A23, SLC22A3, SLC35B4, SLC38A2, SLC39A11, SLC4A4, SLC4A7, SMG6, SMIM14, SNX14, SON, SPAG9, SPPL2A,
SPPL3, SPRED2, SQSTM1, SREBF1, SRGAP1, SSR1, ST3GAL3, STAT3, STK32B, STRBP, STRN3, SUCLG2, SYNJ2, TAF15, TANC1, TANK, TAX1BP1, TBC1D8, TC2N, TCF12, TECPR2, TFB2M, TFPI2, TGIF1, TGOLN2,
THOC2, THSD4, THSD7A, TMEM131, TMOD3, TNPO1, TNPO3, TNRC18, TNRC6B, TOP6BL, TP63, TPX2, TRA2A, TRA2B, TRPM7, TSG101, TSPAN14, TTC28, TTC39C, TUT4, UACA, UBAP2, UBE2B, UBE2E2, UBE3C,
UBTF, UBXN2A, UBXN4, UEVLD, UNC13A, UNK, USP24, USP3, USP34, USP45, USP47, USP9Y, USPL1, VCAN, VCP, VMP1, VPS8, WDR12, WDR43, WDR72, WNK1, WWC2, WWOX, WWTR1, XIAP,
YIPF4, YIPF6, YWHAQ, YWHAZ, ZBTB20, ZC3H3, ZC3H4, ZDHHC9, ZFAND3, ZMAT4, ZMPSTE24, ZMYM2, ZNF148, ZNF292, ZNF367, ZNF407, ZNF566, ZNF609, ZNF652, ZNF704, ZNRF3, ZRANB3, ZSWIM6, ZSWIM7, ZZZ3

Gene set: A549 DANUSERTIB 10NM 24H
